ABI3
Homo sapiens, CM4AI KOLF21J CRISPRi Gene Perturbation Atlas, Harmonizome

Up-regulated genes (275):
A4GALT, ABCA12, ABCC9, ABCG5, ABHD1, ABHD15, AK8, AMER2, AMH, AMHR2, ANGPTL7, ANKRD53, APOA1, ARHGEF15, ASB5, ASGR2, ATP2B3, ATP7B, BCL2L10, C16orf78, C20orf144, C20orf204, C22orf31, C9orf152, CAP2,
CAPN14, CCDC116, CCDC198, CCL5, CD19, CD274, CD33, CELA1, CELF3, CEP15, CFAP107, CHRNA1, CKM, CKS1B, CLDN16, CLEC18B, CLEC20A, CMTM2, COLGALT1, COPZ2, CPB1, CPO, CPXM2, CRHBP, CSRNP3,
CTF1, CTNNA2, CTSS, CUL5, CXCL2, CXCR4, CXCR5, CYP2A13, CYP4A22, DAO, DHFR2, DLL4, DMRTB1, DNAH10, DND1, DOK7, DUSP13B, DYRK4, EAF2, EIF4A2, ELFN2, EPOP, ETFRF1, FAIM2, FAM181B,
FAM186A, FAM81B, FANCM, FBXL20, FBXO21, FBXO6, FGF4, FGF7, FGFBP1, FOXD1, FOXO3, FRMPD2, GARIN1A, GOLGA6L7, GPR171, GPR26, GPRC5D, GRXCR2, H2BC14, H3-7, HAS1, HES7, HIGD1C, HMGB4, HNF1B,
HTR1E, IL6, INHBC, INSM2, ITGA11, ITK, JAKMIP1, JMJD8, KCTD15, KLHL33, KLHL41, KLK6, KRAS, KYNU, LCN12, LCNL1, LDHC, LGALS7B, LGALS9, LMOD3, LMTK1, LOC114841035, LOC124906010, LRRC1, LRRD1,
LSP1, LST1, LTBP2, LTC4S, LTF, LYG1, MAB21L2, MACROH2A1, MACROH2A2, MAGEB17, MBD4, MEIS1, MIDN, MINDY4B, MISP3, MMP20, MON1B, MPIG6B, MRO, MRPL36, MS4A5, MSI2, MSX2, NACAD, NAGPA,
NANOS3, NBR1, NCMAP, NDRG4, NFYC, NMUR1, NRAS, NTRK1, NUTM2D, NUTM2F, NWD1, NYX, OCM, OCM2, OR14A16, OR2A7, OR7D2, PABPC1L2B, PATL2, PAX3, PCDHGA9, PDS5A, PFDN1, PITX3, PLA1A,
PLAAT2, PMCH, POF1B, POLRMT, PRDM7, PRKAR2A, PRKCQ, PROM2, PSAPL1, PSORS1C2, PSTPIP1, PTGER3, PTPRB, PTPRH, PTPRK, QSOX1, RAB40B, RAP1GAP, RAPH1, RASL10A, RASSF8, RBMX, RERE, RGPD3, RHOH,
RIPPLY2, RLN1, ROCK2, RPS6KA4, RSBN1, RSPO3, RTKN2, SCEL, SHISA3, SHISAL2B, SIGLEC15, SIGLEC5, SIM2, SLA2, SLC13A5, SLC14A1, SLC16A2, SLC25A41, SLC36A3, SLC46A2, SLC6A18, SLCO1C1, SLCO2B1, SLFN12L, SMC1B,
SMIM41, SNX12, SOCS6, SPAAR, SPATA22, SPHK1, SPINK6, SPINT4, SPNS2, SPOUT1, SPRR2A, STPG3, TAT, TBX1, TBX10, TBXT, TEX55, TGM2, THSD8, TMEM196, TNFRSF14, TPPP, TRAPPC12, TRIM31, TRIM60,
TRPM1, TSLP, TSNAXIP1, TSPAN19, TUBA4B, UBE2E1, UBE2G1, UBE2U, UGT2B11, USP31, VSIR, VSX1, WNT5A, YIPF5, ZFTA, ZMYND12, ZNF107, ZNF384, ZNF396, ZNF507, ZNF534, ZNF703, ZNF792, ZNF821, ZSCAN5B
